Gene list: Resolution Polymerases Sensitivity 21 GSE83660 1
Species: Homo sapiens
Database: Enrichr library RNAseq Automatic GEO Signatures Human
Study: GSE83660
Set type: genes differentially expressed between conditions of a GEO RNA-seq study

Up-regulated or higher (250):
AC019050.1, AC025335.1, ACBD7, ACP4, ACRBP, ACTG1, ADCY5, ADGRV1, AGAP12P, AKR7A3, AMACR, AP000295.9, AP000687.1, APOM, ARHGAP31, ARL13A, ARL4D, AURKC, BAMBI, BBS1, BMS1P7, BNIPL, BRD2, BTG1, C18orf32,
C1orf162, C1QTNF3, CARHSP1, CBR3, CBX3P2, CCDC17, CCNG1, CCNL1, CD160, CDK9, CDKN2D, CFAP53, CH17-472G23.4, CHCHD7, CHRNA10, CILP, CIRBP, CLEC2D, CLIP3, CLK2, CTB-134H23.2, CTD-2132N18.3, CTD-2561J22.2, CTD-3105H18.14, CTSK,
CYP2D7, CYP4F35P, DHRS2, DLX2, DNAJC19P9, DNALI1, DOK6, DORIP1, DPEP2, EGLN1P1, EGR1, EIF1, EPHX2, ERP27, EXOC8, FAM161B, FAM209A, FAM229A, FAM43A, FAM53C, FBXO33, FNDC5, FOSB, FTH1, FZD7,
GADD45A, GAL3ST4, GBP5, GCNA, GLI4, GNRH1, GPD1, GRM2, GSKIP, GUSBP3, H2AC19, H2AC6, H2AJ, H2BC19P, H2BC21, H2BC5, H2BC8, H3-3A, H3-3B, H3C10, H3C6, H4C15, HEXD, HEXIM1, HNRNPA1P59,
IBA57, IER5, IFFO2, IGIP, ING1, IQCN, IRF7, JPT1, JUND, KCND3, KCTD21, KLF2, KLHL15, KLHL28, KRCC1, KRTCAP3, LCTL, LFNG, LIPJ, LL0XNC01-240C2.1, LSMEM1, LYRM9, MAP3K12, MAP3K14, MCC,
MED26, MIDN, MSANTD1, MSS51, MT-CO1, MT-CO3, MTMR7, MXD1, MYORG, NFIL3, NFKBIZ, NKTR, NPM1P6, NUTM2A, OTUD3, P2RX2, PAQR6, PAQR8, PCDHGA5, PELI1, PEX5L, PFN1P2, PHETA2, PHLDA1, PLAC8L1,
PLEKHO2, PLK2, PLLP, PPP1R10, PPP1R15A, PSMC1P1, PTPRS, RAB11FIP1, RAB28P5, RABGGTB, RAPSN, RGS2, RND1, RNF19B, RNF32, RP1-34B20.21, RP11-159D12.5, RP11-163E9.2, RP11-166B2.1, RP11-308D16.2, RP11-343C2.9, RP11-446E9.1, RP11-529F4.1, RP11-574K11.31, RP11-646D13.1,
RP11-694I15.7, RP11-729L2.2, RP11-793H13.10, RP11-819M15.2, RP11-977G19.10, RP4-816N1.8, RPLP0, RPS2, RPS20, RPS3AP43, RYBP, SAT1, SERPINB9, SERTAD1, SESN2, SGK1, SGSM3, SLC25A34, SLC40A1, SLC50A1, SLC6A20, SMG1P4, SMG1P7, SNN, SOCS1,
SSR4P1, STPG4, TBC1D3K, TBX3, TGFBR3L, TIGD3, TIPARP, TLCD3B, TMEM45B, TMEM91, TNFRSF10D, TNFRSF12A, TNFSF9, TOB1, TPT1, TREX1, TSC22D2, TSSK3, TUBB2A, TUBB3, TXNIP, UBTD1, UGCG, ULBP2, UNC119,
USP17L11, VAMP1, VASN, VN1R83P, VSTM4, WBP1LP2, WHAMMP3, XKR7, YPEL1, ZBTB43, ZC3HAV1, ZFR, ZKSCAN2, ZNF10, ZNF280C, ZNF354C, ZNF442, ZNF557, ZNF582, ZNF682, ZNF699, ZNF703, ZNF80, ZNF92, ZRSR2P1

Down-regulated or lower (250):
NXT1, DSCC1, PAFAH2, SLC52A3, PHACTR1, PLD6, MLX, LHFPL2, MISO1, CMPK2, NKX2-5, IFIT5, DTX3L, YARS2, DNAAF2, FAM78A, DOK1, ARHGAP11A, CAVIN2, SLC35C1, ZNF639, FEM1A, E2F6P4, HTR1D, BYSL,
CTD-2545G14.7, S1PR4, TNFSF14, ZNF74, ZBTB14, RRS1, STAMBPL1, ZNF586, PRDM8, TRIB1, ARRDC2, XBP1, GATA2, UNCX, RHOH, JRK, LMNB1, HOXA11, OTX1, LENG9, INKA1, CXCR6, ZBTB7B, CITED2, NR1D1,
MYCN, B3GALNT1, NUP35, FUBP1, PRICKLE1, POGK, RCHY1, ZNF485, IGDCC4, FAM124B, FAM47E-STBD1, GIMAP6, SPART, SMIM15, TRPV3, ZNF668, TICAM1, PRMT6, IRF1, RP11-362F19.2, ANKLE1, ITGA5, ADGRD1, TENT5A, TASL,
PDE4B, PLAU, KLB, HIC1, DND1P1, TYW2, SLC22A23, GDF6, FFAR4, RFXAP, GAPT, APOL6, C8orf33, E2F2, STC2, TCAM1P, PRDM13, NAA15, LYL1, ITPRIPL1, GUSBP5, C3orf80, CEBPE, AC243687.1, CBX2,
FOXL1, RP4-539M6.19, GPR84, CXCL8, KCTD12, ZFP36L1, GBP3, LONRF1, ARHGEF10, AMZ1, RNF214, CASS4, RHOU, BOD1, KCNJ11, AP000769.1, ZNF689, UTP25, MYC, LRFN1, IL12A, RAB33A, MAP3K1, AEBP2, PPAN-P2RY11,
SPRY1, SPIN2B, NAIF1, MSL1, CYTIP, MEX3A, PAWR, GALNT3, ADAMTS1, PHF23, NRROS, NR2F6, MTPAP, MESTP1, MIDEAS, KLHL23, ZNF114, HOXA5, ZNF271P, ALKBH4, KLF3, B3GNT5, FJX1, LSM11, TOR4A,
POLR3D, ZNF583, IRF2BPL, RP11-38C17.1, ALDH1B1, KEAP1, TLR4, PMM2, AL513122.2, FAM110D, MESP1, SLITRK5, TBX4, ADNP, HSD11B2, MCPH1, PYGO1, BMP4, RP11-848G14.5, MAFK, CHCHD4, GFI1, ZAR1, GP1BB, COA7,
TGIF1, CDV3, NFKBIE, JADE1, P2RY13, AEN, STYXL2, FOSL1, MMACHC, TET1, ZBTB4, FUT4, TIGD5, AMIGO1, HOXA10, ZFP36L2, OSM, IRX3, PDE4D, IL1B, BRIX1, NALF2, SLC35G1, PRDM1, NOG,
TRMT5, RIMBP3, C16orf54, ARL11, ZNF747, MRPL50, CH507-9B2.1, HOXD13, RPSA2, VWA5B2, CIPC, METTL18, DNAJB7, TAL1, CTD-3092A11.3, ITPRIPL2, RANBP2, PRDM12, RBMXL1, ATOH1, DYRK2, IRF2BP2, SIX4, MIEF1, QTRT2,
ZC3H12C, PPP1R3B, LZTS2, KCNK5, TRIM71, MRPS30, PTRH2, USP2, KBTBD6, AC004076.7, GPR65, LRRC70, ARC, MYB, INHBA, NME6, CD180, KLHL31, RGS1, URB2, CD200, GEMIN4, PRAG1, NIFK, FUT1
